# cyclic adenosine monophosphate-5108

Organism: Homo sapiens
Source: Enrichr library Old CMAP
Set type: genes differentially expressed after treatment with a drug or compound
Resource: http://www.broadinstitute.org/cmap/

Up-regulated or higher (100):
- AKAP5 (A-kinase anchoring protein 5)
- APBA3 (amyloid beta precursor protein binding family A member 3)
- ARTN (artemin)
- ATP2C2 (ATPase secretory pathway Ca2+ transporting 2)
- ATP9A (ATPase phospholipid transporting 9A)
- ATP9B (ATPase phospholipid transporting 9B)
- AURKC (aurora kinase C)
- BAAT (bile acid-CoA:amino acid N-acyltransferase)
- BBC3 (BCL2 binding component 3)
- CDK13 (cyclin dependent kinase 13)
- CDT1 (chromatin licensing and DNA replication factor 1)
- CLTCL1 (clathrin heavy chain like 1)
- CMKLR2 (chemerin chemokine-like receptor 2)
- COL1A1 (collagen type I alpha 1 chain)
- CRMP1 (collapsin response mediator protein 1)
- DGCR2 (DiGeorge syndrome critical region gene 2)
- DGKA (diacylglycerol kinase alpha)
- DNAJB5 (DnaJ heat shock protein family (Hsp40) member B5)
- DPF1 (double PHD fingers 1)
- DTX2 (deltex E3 ubiquitin ligase 2)
- ELAC1 (elaC ribonuclease Z 1)
- ELOA2 (elongin A2)
- ELP6 (elongator acetyltransferase complex subunit 6)
- ENTPD4 (ectonucleoside triphosphate diphosphohydrolase 4)
- EPS15L1 (epidermal growth factor receptor pathway substrate 15 like 1)
- FSTL3 (follistatin like 3)
- GABBR2 (gamma-aminobutyric acid type B receptor subunit 2)
- GPR4 (G protein-coupled receptor 4)
- GRB7 (growth factor receptor bound protein 7)
- GTF2H2B (general transcription factor IIH subunit 2B (pseudogene))
- GUSBP3 (GUSB pseudogene 3)
- IFT27 (intraflagellar transport 27)
- IL17RB (interleukin 17 receptor B)
- INF2 (inverted formin 2)
- JHY (junctional cadherin complex regulator)
- KIAA0485
- KIR2DL1 (killer cell immunoglobulin like receptor, two Ig domains and long cytoplasmic tail 1)
- KLHL22 (kelch like family member 22)
- KLHL25 (kelch like family member 25)
- LOC100289420
- LOC79999
- LPCAT4 (lysophosphatidylcholine acyltransferase 4)
- LRP1 (LDL receptor related protein 1)
- LRRC1 (leucine rich repeat containing 1)
- LRRC37A3 (leucine rich repeat containing 37 member A3)
- MAGEC3 (MAGE family member C3)
- MDFI (MyoD family inhibitor)
- MIA2 (MIA SH3 domain ER export factor 2)
- MINDY3 (MINDY lysine 48 deubiquitinase 3)
- MRC2 (mannose receptor C-type 2)
- MTCL2 (microtubule crosslinking factor 2)
- MYL10 (myosin light chain 10)
- MYOF (myoferlin)
- NAB2 (NGFI-A binding protein 2)
- NAGLU (N-acetyl-alpha-glucosaminidase)
- NOX1 (NADPH oxidase 1)
- NPIPB3 (nuclear pore complex interacting protein family member B3)
- OSBPL10 (oxysterol binding protein like 10)
- PATZ1 (POZ/BTB and AT hook containing zinc finger 1)
- PIDD1 (p53-induced death domain protein 1)
- PITX1 (paired like homeodomain 1)
- PLEKHM2 (pleckstrin homology and RUN domain containing M2)
- POU5F1B (POU class 5 homeobox 1B)
- PPIL2 (peptidylprolyl isomerase like 2)
- PTPRF (protein tyrosine phosphatase receptor type F)
- RABGAP1 (RAB GTPase activating protein 1)
- RAPSN (receptor associated protein of the synapse)
- RASGRP2 (RAS guanyl releasing protein 2)
- RASSF1 (Ras association domain family member 1)
- RCN3 (reticulocalbin 3)
- RECQL5 (RecQ like helicase 5)
- RPL10 (ribosomal protein L10)
- RTEL1 (regulator of telomere elongation helicase 1)
- SH3GL3 (SH3 domain containing GRB2 like 3, endophilin A3)
- SLC2A9 (solute carrier family 2 member 9)
- SLC9A7 (solute carrier family 9 member A7)
- SND1-IT1 (SND1 intronic transcript 1)
- SNRNP200 (small nuclear ribonucleoprotein U5 subunit 200)
- STARD5 (StAR related lipid transfer domain containing 5)
- TAF6L (TATA-box binding protein associated factor 6 like)
- TBXA2R (thromboxane A2 receptor)
- TCF12 (transcription factor 12)
- TLK1 (tousled like kinase 1)
- TMC6 (transmembrane channel like 6)
- TMEM63A (transmembrane protein 63A)
- TNFRSF11B (TNF receptor superfamily member 11b)
- TNS1 (tensin 1)
- TUBA4B (tubulin alpha 4b)
- USP34 (ubiquitin specific peptidase 34)
- VIPR2 (vasoactive intestinal peptide receptor 2)
- WNT8B (Wnt family member 8B)
- XYLT2 (xylosyltransferase 2)
- YIPF4 (Yip1 domain family member 4)
- ZBTB43 (zinc finger and BTB domain containing 43)
- ZDHHC11 (zDHHC palmitoyltransferase 11)
- ZNF280B (zinc finger protein 280B)
- ZNF37BP (zinc finger protein 37B, pseudogene)
- ZNF492 (zinc finger protein 492)
- ZNF721 (zinc finger protein 721)
- ZNF821 (zinc finger protein 821)

Down-regulated or lower (100):
ABHD8, AMDHD2, ANXA10, APH1B, ARHGEF10L, ASPSCR1, ATP1A3, B9D2, BCAS3, BIRC3, BRINP1, BTBD8, BTC, C6orf47, C9orf40, CADPS2, CCDC198, CDKL3, CDON, CENPO, CLDN1, COX6A2, CPA4, CRYBA2, CSRNP3,
CWC25, CYBRD1, CYP39A1, EDIL3, EHF, EXD3, EYA3, FAM186A, FKBP1B, GAREM1, HERC5, HMOX1, HOXA1, IFI6, IFNA2, IL12A, IL22, IRF2BP1, KRT86, LMO7, LOC100288941, LOC257152, LOC390998, LRRC61, LRRK1,
LYPD3, MAGEF1, MANBA, MATN3, MBNL3, MED31, MRPL52, MUC3A, MYL9, NABP1, NIPAL2, NOL10, OR7E156P, OR7E47P, OSR2, P2RY1, PDE6C, PID1, PIGQ, PMCH, PPP1R3C, PRKG2, PYCARD, QSER1, RNF121,
RNF19A, ROM1, SCGB2A2, SCUBE3, SENP7, SLC17A5, SLC20A2, SLC3A1, SLC44A1, SMPDL3B, SOBP, STEEP1, STK16, TAGLN3, TBXAS1, THAP7, TMBIM1, TNFSF12, TTLL1, TXK, ZBTB33, ZBTB39, ZNF225, ZNF446, ZNF480
